EGFR.JAK2.JAK3 CPC018 NPC 24H:BRD-K47105409-001-09-5:10
Homo sapiens, KEA3, L1000FWD kinase drug targets library

Content: genes that change under drugs that target the kinase (L1000)

Genes (456):
ABCA1, ABCC3, ABHD2, ACACB, ACADVL, ACAT1, ACAT2, ACKR3, ADAM19, ADAMTS5, ADD3, ADH1B, AK1, AKR1B1, AKR1C1, AKR1C2, ALOX5, AMD1, ANGPTL2, ANK2, ANK3, APBB2, APOL6, ARHGDIA, ARHGEF40,
ASCC3, ASNS, ASRGL1, ASS1, ATF3, ATF4, ATP1B1, ATP6V0E1, AZGP1, AZU1, B4GALT5, B9D1, BCL6, BCLAF1, BEX1, BEX3, BHLHE41, BIK, BOP1, BPIFA1, BST2, BTBD3, BTN2A1, C1R, C1S,
C3, C3AR1, C5, C5AR1, CA1, CA12, CA2, CA4, CADM1, CALCA, CALML5, CAPN1, CBS, CCDC86, CCL5, CCNF, CCP110, CCT2, CD24, CD99, CDC25B, CDCA4, CDK7, CDKN1B, CEACAM1,
CEACAM7, CERS6, CFD, CHAC1, CHI3L1, CHL1, CITED2, CKS2, CLC, CLCA4, CLDN4, CLDN8, CLEC11A, CLEC7A, CLU, COG2, COL11A1, COL14A1, COL3A1, COL4A2, COL4A5, COL4A6, COL5A2, COXFA4L2, CPA3,
CPM, CRISP3, CRISPLD2, CRLF1, CRP, CSNK1E, CSRP1, CST7, CSTA, CTSL, CX3CR1, CXCL1, CXCL10, CXCL11, CXCL13, CXCL14, CXCL3, CXCL8, CXCR4, CYP4B1, CYRIA, DAB2, DACH1, DAXX, DCXR,
DLG5, DLK1, DNALI1, DST, EDNRB, EGR1, EGR3, EIF4B, ELF5, EMX2, ENG, ENO1, EPCAM, EPHA3, ESR1, ETV5, EVI2A, EXPH5, EXTL2, EZR, F13A1, F2RL1, F3, FASTKD5, FCGR1BP,
FCGR2A, FEZ1, FGB, FGG, FLRT2, FOLH1, FOLR1, FOXC1, FOXD1, FUT8, FXYD2, FXYD3, FYCO1, FZD7, GABRE, GALNT3, GAS1, GATA3, GATM, GBP1, GBP2, GIMAP6, GPM6B, GRB14, GREM1,
GSR, GSTP1, GULP1, H1-0, H1-2, H2BC12, H2BC8, HAGH, HEXIM1, HLA-DQB1, HMGB1, HMGB3, HMGCS2, HMOX2, HNF1B, HOXB6, HOXB7, HPGD, HSD17B6, HSP90B1, HSPA13, HSPD1, HTATIP2, ICAM1, ID1,
IDO1, IFI16, IFI44L, IFI6, IFIT1, IFNAR2, IGFBP1, IGKV4-1, IGL, IL15, IL6ST, ILF3, INHBA, IPO13, ISG20, ITGAV, ITM2A, JAG1, JARID2, KANK1, KIF5C, KRT10, LAMC1, LAMP1, LAMP3,
LAPTM4B, LCN2, LCP2, LDHB, LDOC1, LGALS1, LMO3, LPXN, LRP10, LXN, LY6D, LYST, LYZ, MAB21L1, MACF1, MAFB, MAFF, MALL, MAOA, MAPKAPK5, MAPT, MARCHF6, MARCKS, MATN2, MBNL2,
MCUR1, MDFIC, MEG3, MFAP2, MFN1, MGLL, MMP19, MMP3, MOCOS, MOXD1, MRPS30, MS4A12, MSLN, MSN, MT1E, MT1F, MT1G, MT1H, MT1HL1, MT1X, MT2A, MTCH2, MTHFD2, MUC16, MXRA5,
MXRA7, MYB, MYBL1, MYL12B, NAP1L1, NAP1L3, NARF, NEBL, NELL2, NGRN, NIBAN1, NKX2-1, NKX3-1, NLGN4X, NME4, NME5, NNMT, NPR3, NR2F6, NRGN, NT5E, NUCB2, OAT, OPN3, OXA1L,
OXSR1, PABPC4, PACSIN2, PAM, PARP2, PBX1, PCDH7, PDCD4, PDLIM4, PEG3, PELI2, PHF20, PI3, PIGT, PIK3CA, PIN1, PLBD1, PLEKHA5, PLOD2, PLXNB2, PLXNC1, PNMA2, POSTN, PPIE, PPOX,
PPP1R16B, PPP1R7, PRNP, PROM1, PSAP, PSCA, PSMC3, PTCH1, PTK2B, PTN, PTPN12, PTPRA, PTPRZ1, PTTG1IP, PTX3, QKI, QPCT, RAB13, RAB3B, RAB40B, RBFOX2, RBM15B, REEP1, RFNG, RNASE3,
RNF11, RNF115, RNF167, ROBO1, RPL10, RPL22, RPL37A, RPL38, RPN2, RRAS2, RTN1, S100A12, S100A8, S100A9, S100P, SARAF, SAT1, SCG5, SCML1, SCNN1A, SCP2, SCRN1, SELE, SELENOP, SEMA3A,
SEMA5A, SEPHS1, SERPINA1, SERPINB4, SERPINE1, SERPINE2, SERPING1, SF1, SFTPB, SGK1, SIM2, SKAP1, SLC17A3, SLC1A1, SLC25A6, SLC26A3, SLC2A3, SLC34A2, SLC39A6, SLC43A3, SLC47A1, SLC6A8, SLC7A11, SLIRP, SLPI,
SNX7, SOBP, SORBS3, SORD, SORT1, SOWAHC, SPARCL1, SPINK2, SPON1, SPRY2, SRSF6, SRSF7, SST, STAR, STC2, SYPL1, TACSTD2, TBC1D8, TCN1, TES, TF, TIMM17B, TIMP3, TKT, TKTL1,
TLR4, TMC5, TMED5, TMEM123, TMEM14A, TMF1, TNFAIP2, TNFAIP6, TNFRSF1A, TNFSF10, TNS3, TOB1, TOP1, TOX, TPM1, TPM2, TPR, TPSAB1, TPSB2, VCAM1, VDAC1, WIF1, WNT5A, WSB2, YBX3,
YWHAE, ZFP36L1, ZMIZ1, ZMYND8, ZNF423, ZNF589
